Organism: Homo sapiens
Source: Enrichr library Sciplex Drug Perturbation Signatures 2025
Set type: genes differentially expressed after treatment with a drug or compound
Resource: https://jaspar.elixir.no/

Up-regulated or higher (498):
FAM117B, CALU, ARHGEF11, LARGE1, SECISBP2L, JMJD1C, PLEKHA6, MDM2, GBE1, DUSP16, CUX1, PRSS8, PPP2R2A, COX6C, NEDD9, HP1BP3, KDELR2, YTHDC1, EVL, MLPH, NFAT5, PSPC1, FAM13B, FARP1, TJP2,
ULK2, MYL6, HS6ST1, UBR1, GREB1, VPS45, NPNT, CCDC47, GLDN, AFF4, GTF2IRD2B, NIPBL, ABTB2, RNF149, TENT5A, BRAF, IRS2, CACNA1D, GFRA1, ASH1L, ATOSA, MUC5AC, RPL13A, NR3C1, TBL1XR1,
PREX1, KSR2, PCMTD1, PDIA3, SLC39A6, COMMD1, ITPR2, PCLO, CACNB2, RASSF8, FGF13, ENOSF1, CAB39, ABCA5, SBF2, TMEM120B, THOC2, AKAP9, PRICKLE2, ARRB1, CEMIP2, CMIP, HOMER1, NSMCE2, SH3BP5,
ABCA12, TACC2, MAP3K8, CLMN, HSP90B1, GAB2, KLHL24, YEATS2, UGCG, NCKAP5, RPS9, KAZN, CASTOR2, GOLGA3, TMTC2, ATXN1, KMT2C, TOB1, FRMD4A, RHPN2, LPP, PPM1H, MSH3, FASN, ALDH1A2,
LARP4B, GDF15, MON2, FGFR1OP2, SYT1, BAG3, PDE8A, NELL2, SLC7A2, TTC6, RGS22, NCAM2, VEPH1, ADARB1, PHKB, ZMYM2, ARHGAP12, RPL21, PRSS23, RGS6, SSR1, ATP6AP2, ATF7IP2, TIMP1, WWOX,
PRKD2, ST6GALNAC2, SEL1L, ZC3H14, EVA1C, NBEA, CARMIL1, DICER1, SLC43A2, GLCCI1, AHNAK, ATRX, NCOA1, EMCN, CD44, PPM1D, GGA2, MAPK10, PDE10A, RPS17, ISG20, NME7, HMCN1, PHYKPL, USP53,
MSI2, TM7SF3, FBXO11, ATXN7L1, MAN2A1, ATRNL1, LAMA4, TRIM56, HSH2D, MCCC2, TIAM2, BMERB1, UST, TBC1D9, MBD5, MYO1E, RABGAP1, PHACTR4, BASP1, PRLR, PIP5K1A, LRRFIP2, RAPH1, DIP2C, STARD13,
TNRC6B, CMBL, KIAA1217, MPP7, TRPS1, DST, TNRC18, PRKCH, SESN1, ATF7IP, SVIL, ITGB5, KPNA1, UBE2E2, MUC5B, INSR, NBPF1, RPS6KA2, PTK2, ZHX2, LPGAT1, MAN1A1, SYTL4, UNC13B, FHIT,
WIPI1, URGCP, GPR137C, CREB3L1, ZFHX3, IFI6, RBM6, DOCK8, PARD3B, SLC35F5, PITPNA, RAB1A, ARID4B, BBS9, MBTD1, LGALS3BP, EPB41L1, ZSWIM5, H3C4, MARK4, WWP1, DLG5, STAM2, RABGAP1L, ESR1,
RPL3, NUFIP2, SFXN1, CLU, PKIB, PHF3, DSCAM, FGFR2, ATP8A1, C1QTNF6, UBAP2, RSL24D1, ATP2A3, FOXP1, SAMD12, PDE3B, MDK, RERE, TPT1, CAPN9, REEP5, HS3ST5, FAXDC2, RNASET2, ASTN2,
SLC1A2, PTBP2, OGT, TTC28, TLK2, SHROOM3, EFCAB14, SIPA1L1, USP43, FUT8, GLCE, HMG20A, VPS13C, SLC25A13, SEPTIN9, SLC24A3, PTPN21, RPL18, RBL2, SPDEF, ATP6V1A, ZNF292, GOLGA2, PDZD8, SLC26A2,
ATP11A, OGA, COG5, SGCG, BCAS4, NUCB2, ERN1, WIPF1, STK40, TC2N, SEC24D, PTPRN2, KDELR1, TFF1, VGLL4, NQO1, CHD6, MUC1, CDYL2, KIAA1549, COPG1, ANKIB1, ZNF586, MAPK3, UBR5,
BCAS3, TAF2, GALK2, ERC2, RORA, GRN, MDM4, SYNJ2BP, EIF2AK3, TIMP3, CLIC3, DCDC2, ZSWIM6, POLG2, SFTPA2, CPEB2, RDX, ARHGAP18, ACSL3, PAWR, RPL37A, RPS8, ATP11C, WDFY3, N4BP2L2,
STC2, AGPAT3, BCKDHB, SGPP1, FOXA1, SNED1, DCLK1, BMPR1B, IGF1R, MECP2, ACAP2, LRMDA, PI4KA, SLC4A10, RFTN1, TLN2, PTPRG, TSPAN5, MBTPS1, EXOC6, MACF1, LRIG1, BCL2, EPB41L5, FLNB,
AFF1, WDR47, PRKG1, SCFD1, BLTP1, SCD, RPS12, SQLE, ZZZ3, ARSD, RNFT1, CELSR2, MYOF, MGAT4A, ENSA, MYO16, PGPEP1, CLDN4, FTL, KIF13A, PDCD4, HELZ, GRAMD2B, LSAMP, CTR9,
TNRC6C, FDPS, MED13L, EPHA4, TTC39C, NCOR1, USP32, SUPT3H, EPHA6, TRPM7, ADAMTS9, FAT1, SLC19A2, DEPTOR, PODXL, AKAP13, IER3, SENP6, ELOVL2, GLG1, CPE, HOOK2, SENP2, FBXW4, SYT10,
VIRMA, PIK3C2A, CCDC125, RET, LYPD6B, EEIG2, PCCA, ELP2, ZNF280D, ERGIC1, ZMYND8, PLEKHA5, SGMS1, CD55, ADCY1, RAB10, ZBTB38, NAV2, ACACB, RUNX1, ST3GAL4, SEC16A, ADAMTS19, AMIGO2, ERBB4,
RPS11, NPEPPS, ATP8B1, XBP1, MXD4, DCAKD, P2RX4, ARFGEF2, ARMC8, PDE4D, MYO6, XRN1, ELAPOR1, VPS37A, ALCAM, APPBP2, MVD, TFF3, BAZ2B, HDAC8, DTNA, ROBO1, SQSTM1, NAV1, ESYT2,
SEMA3B, SYNGAP1, BCAS1, PLEC, NOS1AP, PCYOX1, GULP1, XIAP, SLC7A6, CHPF, LAMP2, UBE2J2, ELF3, BAG1, RNF41, CDK19, PSD3, SIAH2, AP2A2, GPC6, RNF115, SLX4IP, PATJ, SGPL1, FXYD3,
FAAH2, PBX1, GOLGB1, HIVEP3, TMC4, RNF10, WWTR1, MARCHF7, DSPP, DYNC1H1, DOP1B, SPATS2L, SHANK2, EPHA3, LDLR, SOS1, SSBP2, OS9, TMEM117, FOSL2, JAK2, NT5C2, COBL

Down-regulated or lower (498):
ABHD12, ABHD2, ACOT7, ACTG1, ACTN1, ACTN4, ADGRL1, ADGRV1, ADIPOR2, ADNP, ADPGK, AFG2A, AGO2, AGR2, AHCTF1, ANKFY1, ANKRD11, ANKRD28, ANP32B, AOPEP, AP2M1, APBB2, APRT, ARB2A, AREG,
ARHGAP10, ARHGAP11B, ARHGAP26, ARHGAP35, ARHGAP44, ARID4A, ARIH1, ARPC2, ARPC4-TTLL3, ARSG, ASAP1, ASPM, ATAD2, ATAD2B, ATIC, ATP2A2, ATP5F1B, ATXN2, ATXN7, AZIN1, B4GALT1, BARD1, BAZ1A, BAZ1B, BCLAF1,
BLTP2, BMP7, BMPR2, BRCA1, BRCA2, BRI3BP, BRIP1, BSG, BTBD7, CA12, CACNG4, CALM1, CAMKMT, CAMTA1, CAPZA1, CASP8AP2, CBX3, CCND1, CCNT1, CCSER1, CCT3, CCT5, CD81, CDKAL1, CDV3,
CENPF, CENPP, CEP350, CEP95, CHCHD3, CHSY1, CKAP5, CLDN3, CLTC, COP1, COPE, COX8A, CPA6, CRIM1, CRK, CSDE1, CSE1L, CSNK2A2, CTCF, CTNND2, CTSD, CXXC5, CYRIB, DDHD1, DDX27,
DDX46, DDX56, DENND1A, DHX15, DHX9, DIAPH1, DIAPH2, DLC1, DNAJC1, DNM2, DNMBP, DNPEP, DOCK1, DPP8, DPY19L4, DYRK1A, ECE1, EEF1A2, EEF1D, EEIG1, EIF2S3, EIF3I, EIF4A1, EIF4B, EIF4G1,
EIF5B, ELOF1, EML4, EMP2, ENO1, EPC1, EPCAM, EPS15L1, ESRP1, EXOC6B, EZR, FAF1, FAM120A, FANCA, FANCC, FANCI, FAU, FBXW7, FGD4, FLNA, FNBP1, FNDC3B, FOCAD, FOXK2, FOXN3,
FUS, GALNT6, GAPDH, GATAD2A, GIPC1, GMDS, GMPS, GNA14, GNAS, GNB1, GNB2, GPRC5A, GRB2, GRHL2, GSE1, GSPT1, GTF2IRD1, GTF3C2, H2AX, H3-3B, HACD2, HACD3, HADHA, HDGFL3, HECW2,
HIP1, HM13, HNRNPA1, HNRNPA2B1, HNRNPAB, HNRNPF, HNRNPK, HNRNPU, HSP90AA1, HSP90AB1, HSPA9, HSPB1, HSPD1, HUWE1, IDH2, IGFBP5, ILF3, INPP4B, IPO9, IQGAP1, IREB2, IRS1, JARID2, JPT1, JUP,
KANSL1, KAT6A, KDM2A, KDM3B, KIAA1958, KMT2A, KNL1, KNTC1, KPNA6, KPNB1, KRT18, KRT19, KRT8, KTN1, LAPTM4A, LARP1, LDLRAD4, LLGL2, LOC112694756, LRIF1, LRP1B, LRRC58, MACROD2, MAD1L1, MALRD1,
MAP3K1, MAP3K14, MAP3K20, MB21D2, MCM4, MCM7, MKI67, MLLT3, MREG, MRPL13, MRTFA, MSH2, MSH6, MTG2, MTHFD1, MTOR, MUC16, MYH14, NAA25, NAA50, NALF1, NAP1L1, NCAPD2, NCAPG2, NCOA3,
NDUFB9, NEBL, NECAB1, NF1, NFATC2IP, NHERF1, NHP2, NHS, NOL11, NOP58, NPAS3, NR2F2, NR6A1, NRBP1, NRCAM, NRIP1, NRP1, NSD2, NUCB1, NUCKS1, NUP107, NUP160, ORAI2, OSBPL10, OXR1,
P4HB, PA2G4, PABPC1, PACS1, PAPOLA, PARD6B, PBRM1, PBX3, PDS5A, PDXK, PFKP, PFN1, PHF14, PHIP, PHTF2, PIK3R1, PKM, PKN2, PLXNA4, PMEPA1, POGZ, POLA1, POLK, POLR1B, POTEF,
POU2F1, PPDPF, PPIB, PPM1E, PPM1G, PPP1CA, PPP1R13L, PPP2R2D, PRDX5, PRELID1, PRKDC, PROC, PROSER2, PRPF6, PRR11, PRRC2B, PRRC2C, PSMA7, PSMD6, PSME4, PTBP1, PTBP3, PTGES3, PTMA, PTPRE,
PTPRK, PTRH2, PUS7, RAB11FIP3, RAB22A, RAB31, RAD18, RAD21, RAD51B, RALGAPA2, RALY, RANBP17, RAPGEF1, RBBP7, RBL1, RBM15, RBM28, REST, REV3L, RFWD3, RHOA, RHOBTB3, RNASE12, RNF24, ROCK1,
RPL15, RPL27, RPL30, RPL4, RPL8, RPLP0, RPLP1, RPRD2, RPS18, RPS2, RPS21, RPS27A, RPS3, RPS5, RPS6, RPS7, RSL1D1, RSRC1, RYK, S100A10, SACK1B, SAFB, SAPCD2, SBNO1, SCAMP2,
SCAP, SCARB1, SCUBE2, SEC11A, SEMA3C, SERINC5, SERPINA3, SET, SETD5, SETX, SF3B1, SF3B3, SFPQ, SHISA9, SIDT1, SIK3, SIN3A, SKA2, SKIL, SKP1, SLC16A6, SLC19A1, SLC1A5, SLC25A25, SLC35E1,
SLC38A9, SLC6A14, SLC6A4, SMAD3, SMARCA4, SMC4, SMCHD1, SMIM14, SMIM44, SMURF1, SMURF2, SMYD3, SND1, SPECC1, SPPL2A, SPRED2, SPTAN1, SRGAP1, SRPK2, SRRM1, STAU1, STIL, STX8, SULF2, SUMO2,
SUPT16H, SYTL2, TACC1, TANC2, TANK, TASOR2, TASP1, TCF7L2, TET2, TEX2, THBS1, THSD4, TIMELESS, TJP1, TMEM164, TMEM64, TMPO, TNPO1, TNPO2, TOM1L2, TOP1, TOP2B, TPI1, TPM3, TPM4,
TRAF3, TRAP1, TRIM28, TRIM37, TRIP12, TRRAP, TSC22D1, TTC19, TUBA1B, TUBB, TUBB4B, TUBD1, TUFM, TUT7, TXNDC12, UBA2, UBE2G2, UBE2O, UBXN4, UGDH, UQCRC1, USP14, VAV2, VMP1, VPS51,
VPS72, VTI1A, WAPL, WASHC5, WDHD1, WDR37, WDR59, WDR82, WEE1, WWC2, XPO1, XRCC5, YLPM1, YWHAB, YWHAE, YWHAZ, YY1, ZCCHC7, ZFP36L2, ZNF367, ZNF638, ZNF721, ZRANB3

Gene list: MCF7 DASATINIB 10UM 24H
